Roflumilast-17 mg/kg in CMC-Rat-Heart-1d
Rattus norvegicus, Enrichr library DrugMatrix

Set type: genes differentially expressed in rat or human cells and tissues after a compound
Resource: https://ntp.niehs.nih.gov/drugmatrix/

Up-regulated or higher (318):
Abra, Abtb2, Acaa2, Ackr3, Acox1, Acsl1, Acta2, Actn2, Adamts1, Aldh6a1, Amfr, Anapc11, Ankmy2, Anp32a, Ap2m1, Apln, Arf5, Arid2, Arl2bp, Arl6ip5, Arl8b, Armc10, Atad1, Atf3, Atp1b1,
Atp5f1a, Atp5f1c, Atp5mc1, Babam1, Bach1, Bag3, Bfar, Brd2, Bri3, Brox, Btg2, Bzw1, Bzw2, C1qbp, Ca14, Canx, Card19, Cavin3, Ccdc47, Ccl2, Ccl5, Ccl6, Ccn2, Ccnd2, Cd1d1,
Cd53, Cd74, Cipc, Cisd1, Cisd3, Clcn1, Clic4, Clp1, Clpp, Clpx, Clu, Cnp, Col6a3, Coprs, Cops4, Coq10a, Cox10, Cox14, Cox17, Cox6a2, Cox8b, Cryab, Cstb, Cul3, Cxxc5,
Cycs, Ddc, Ddx27, Ddx50, Depp1, Dkk3, Dusp2, Dusp7, Dync1i2, Echs1, Ednra, Eef1b2, Egr1, Egr2, Ehd1, Ehd2, Eif4a1, Eif5, Emc2, Etfb, Fabp4, Fam120a, Fcf1, Fhl1, Fhl2,
Folr1, Fos, Fundc1, G0s2, Gatad2b, Gbe1, Gja1, Gnb1, Got2, Gpc1, Gpx3, Gspt1, Hdac5, Hmga2, Hmgb1, Hmgn1, Hopx, Hrc, Hspb6, Hspb7, Htra3, Id3, Idh3g, Ier2, Igfbp6,
Isoc2b, Itgb1, Itgb1bp2, Ivd, Jam2, Jun, Junb, Jup, Kansl2, Klc1, Klf4, Klf6, Kmt5c, Lamb1, Lamp1, Larp7, Ldb3, Ldhb, Lgals1, Lix1l, Lmod2, LOC100910973, Lsm14a, Luc7l2, Lynx1,
Lypla1, Lypla2, Map2k1, Marchf6, Mdh2, Med1, Mfn1, Mgat3, Micos10, Mrfap1, Mrpl42, Mrpl43, Mrpl54, Mrps12, Mrps35, Mrps9, Mtch2, Mtx2, Myadm, Mylk3, Napa, Ndufa10l1, Ndufa3, Ndufa5, Ndufaf8,
Ndufb10, Ndufb11, Ndufs2, Nedd4, Nexn, Ngdn, Nr0b2, Pabir1, Pacsin2, Pcbp1, Pdk2, Pecam1, Pecr, Penk, Perp, Pfkm, Phlda3, Pkig, Plaat3, Plcd3, Plcg1, Plekhb2, Plk2, Pmpca, Pmvk,
Podxl, Pofut2, Popdc2, Ppp1ca, Ppp2cb, Prkag1, Prkar1a, Psma1, Psma4, Psma5, Psmb9, Psmd2, Psme2, Ptgr1, Ptp4a3, Ptpa, Ptpn11, Pyroxd2, Rab11b, Rab27a, Rab4a, Rai14, Ramp2, Rbm8a, Rbpms2,
Retsat, Rgs2, Rgs5, Rhoa, Rhoc, Rnase4, Rnf10, Rnpep, Rnps1, Rock2, Rpl6, Rps15, Rps3a, Rps8, Rrad, Rraga, RT1-Da, RT1-DMb, Rtl8a, S100b, Schip1, Sdhb, Sec11a, Selenow, Septin2,
Serf2, Sh3bgr, Sik1, Slc25a20, Slc25a4, Slc38a2, Slco2b1, Sln, Slpi, Sms, Snrnp27, Snw1, Sod1, Sod2, Stat2, Suclg1, Dst, Sumo3, Sytl2, Tacr1, Tagln2, Tbpl1, Tcf4, Tcp1, Tdrd7,
Thada, Tigar, Timm17a, Timm8a1, Tle5, Tmed10, Tmed9, Tmem256, Tmem65, Tnfsf12, Tnni3, Tomm22, Tpm4, Tppp3, Trak1, Trnt1, Tsen34, Tspan12, Tspan3, Ttc7b, Ttn, Tubb5, Txnip, Tyrobp, Ube2b,
Ube2f, Ube2z, Ubl4a, Uqcrh, Use1, Usp14, Usp18, Vamp5, Vdac2, Vegfa, Wdr83os, Wls, Xirp1, Ybx1, Ywhag, Ywhah, Zfp36, Zfp36l1

Down-regulated or lower (282):
Nlgn2, Ccni, Sdhd, Myh11, Bckdk, Rnf130, Mrpl52, Dsp, Nek7, Fbxw5, Obscn, Asic3, Ldha, Snn, Calm2, Smim3, Gpn1, Polr2f, Slain2, Araf, Sparcl1, Col4a5, Tln2, Sptbn1, Mrps5,
Sltm, Memo1, Tpm2, Acadm, Adamtsl4, Dstn, Tceal9, Ilk, Eln, Plec, Pycr2, Lage3, Scn7a, Brd7, Sorbs2, Pitpnb, Hnrnpm, Ppp1cb, Ppfibp1, Ucp2, Pgk1, Csrp3, Cav1, Katnbl1, Golga7,
Alpk3, Dlat, Csde1, Smad5, Flna, Mcrip2, Mpc1, Mccc1, Atp5mc2, Hk1, Sparc, Hspe1, Tnni3k, Crym, Atp5mc3, Pccb, Gfm1, C18h18orf32, Acta1, Nudt3, Tbca, Manf, Mrpl3, Ugp2, Bpgm,
Rpl10, Pgam1, Hhatl, Gadd45gip1, Selenof, Timm10, Sorbs1, Rangrf, Plpp3, Anxa1, Btbd1, Nptxr, Coq9, Glul, Acy1, Grpel1, Pmp22, Tob2, Nme2, Son, Atp5mf, Dnpep, Glod5, Lyve1, Nudt18,
Uqcrc2, Snx3, Vdac3, Mef2a, Rps6, Pfdn5, Plaa, Immt, Cblb, Wipf3, Pnrc2, Mrps14, Rps19, Hadhb, Fblim1, Eif5b-ps1, Prkar2a, Furin, Abi3bp, Sulf2, Rbis, Ccn3, Lrpprc, Cox5a, Ltap1,
Lum, Tns1, Sccpdh, Rpl39, Coq3, Tmpo, Urgcp, Akt2, Scp2, Mxd4, Trim35, Ndufv2, Inpp5a, Dcn, Inha, Ankrd10, Tmem38a, Stt3b, Kcna2, Prph, Pacc1, Vim, Smtn, Akap1, Kiaa1191,
Pcsk6, Sox18, Itga7, Rpsa, Map3k12, Ctdsp1, Tln1, Tagln, Pcca, Hspa5, Psma6, Btf3, Hspa8, Rps10, Dusp3, Cox7b, Dram2, Ldhal1, Grn, Plat, Lhfpl6, Shisa5, Prdx2, Ppif, Bmal1,
Sesn1, Git1, Pnpla2, Phpt1, Sult1a1, Fam98b, Kgd4, Akt1, Abi1, Cavin2, Pklr, Pla2g5, Ank2, Klf15, Ifngr1, Timp4, Rack1, Copa, Igfbp5, Slc25a3, Slc4a3, Rpl32, Nap1l4, Slc12a7, Gclm,
Cops9, Nnt, Dus1l, Faap24, Trak2, Mag, Ibsp, Tmcc2, Ccdc141, Rps20, Ndufb5, Adora3, Wbp1l, Hcfc1r1, Gsta2, Ndufb8, Ciapin1, Ubr5, Psme1, Ccng1, Dyrk2, Hadh, Ghdc, Mrps30, Tpm1,
Xpo7, Adrb2, Npepl1, Kdelr2, Mrps24, Mtus1, Plekhf1, Cnn1, Tmed7, Mybpc3, Mlip, Chd4, Tmem14c, Chchd3, Tsc22d1, Ndufs7, Alas2, Shmt2, Pgap6, Rps11, Dlc1, Ccnl1, Wipf1, Sert1, Txn1,
Atp5pb, Macrod1, Abcf1, Wsb2, Cavin1, Atp5po, Cdc5l, Alas1, Lmcd1, Src, Alox15, Tmem223, Rpl12, Pcmtd2, St6galnac2, Psmb7, Mtarc2, Itga8, Cope, Popdc1, Fbln5, Rpl10a, Acss2, Dctn5, Postn,
Mmp2, RGD1564906, Shank3, Selenop, Hspb8, Fyco1, Spag9
